Organism: Mus musculus
Source: Enrichr library Gene Perturbations from GEO
Set type: genes differentially expressed after knockdown, knockout, mutation or overexpression of the named gene
Resource: http://www.ncbi.nlm.nih.gov/geo/

Up-regulated or higher (243):
Slc19a3, Pof1b, Ear1, Apln, Svs5, Ces1e, Ociad2, Npw, Faim2, Ces2g, 9330159F19Rik, Bex4, Tppp, BC048546, Igkv8-30, Nr3c2, Tfcp2l1, Slc10a5, Klf15, Arhgef38, Tmem132d, Aox3, Sema3a, Dpep1, Npr3,
Ighg3, Kcnj13, Tst, Tmt1a2, Acss1, Fibin, Tmeff2, Cyp39a1, Scn3a, Bcan, Igkv8-19, Slc6a4, Nr1d1, Igkv4-59, Serpinb10, Mcc, Ogn, Igkc, Pla2g1b, Mme, Vnn3, Cped1, Gstm1, Calcoco1, Slc38a5,
Naaladl2, Igkv4-68, Irs1, Chrdl1, Rmdn2, Limch1, Pigr, Itih4, Itih5, Or13p4, Cd79b, Atp6v1c2, Muc5b, Ppbp, Serpina1b, Lepr, Lrp3, Tmt1a3, Met, Pcolce2, Aass, Cdh16, Cyp1a1, Akap5, Rnf144a,
Smad9, Prmt8, Adra1a, Aldh6a1, Hykk, Rtkn2, Myh7, Slc4a5, Ear10, Alas2, Irx2, Itprid1, Fmo3, Slco4c1, Rasgrp3, Cst8, Ppp1r14c, Lgi3, Ablim3, Tff2, Tstd2, Fbxl13, Rnf186, Igkv4-55, Fgfr2,
Ces1f, Cpm, Glb1l3, Fabp1, Hilpda, Colgalt2, Myct1, Ear2, Colq, Mmp15, Mb, Igh-VX24, Bambi, Tbc1d30, Tspan12, Gria1, Phactr1, Mir568, Vipr2, Pde8b, Dapk2, Hmgcs2, Cdkl5, Thbs3, Clca1,
Slc4a1, Ednrb, D630029K05Rik, Tinag, Slc5a12, Epm2a, Tmem45b, Lrrc26, Abca17, Myl4, Nrn1, Igkv19-93, Rab6b, Lama3, Ptgfr, S100g, Fam124b, H2-Ob, Igk-V1, Rgs13, Hopx, Lypd2, Tspan15, Cstdc2, Ppil6,
Igfbp3, Ace2, Tppp3, Gp2, Pglyrp1, Cavin2, Rasgrf2, Ar, Igk-V28, Fgf1, Olfml2a, Bmpr1b, Cox7a1, Gstm6, Tnni3, Cxcr5, Aplnr, Fcmr, Elapor1, Cdh13, Bmp6, Nav2, Kcnk2, Abca5, Cytl1,
Ecm2, LOC637260, Muc5ac, Chad, C730037M02Rik, Ltbp4, Tceal1, Agmo, Igkv4-80, Tmem100, LOC435333, Ear12, Abi3bp, Tas2r135, Stmn2, Tbata, Edn3, Igfbp6, Reps2, Krt79, Pla2g2d, Tcf21, Cyp2b10, Ms4a1, Cadm1,
Cftr, Cyp4a12b, Itga8, Igkv5-43, Igkv6-20, Myl7, Gmnc, St6galnac3, Atp7b, Fmo5, Bank1, Fcer2a, Atp6v1b1, Tspan18, Cox8b, Ldhb, Lrat, Slc38a4, Gid4, Scube2, Hc, Zfp931, Mamdc2, Nckap5, Plce1,
Inmt, Acoxl, Pon1, Glycam1, Kcna2, Tacr1, Scgb1c1, Tril, Maob, Slc16a11, Cnksr2, Scgb3a1, Igkv6-15, Fgfr4, Adcy8, Ttc6, Adgre4, Glp1r

Down-regulated or lower (357):
Tnfsf18, Mmp12, Angptl4, Tnfrsf12a, S100a14, Ccn1, Sprr1a, Akr1b8, Ccna2, Atf3, Ms4a6d, Myc, Aurkb, Podn, Oas1a, Has2, Arhgap11a, Dglucy, Ccng1, Cpxm1, Serpine1, Lair1, Cdk1, Sesn2, Mmp13,
Sgo2a, Plk1, Abcb1b, Fgf2, Mlkl, Ackr1, Tap1, Ccl2, Zbp1, Tex52, Nek6, Prrg4, B4galt6, Tnip3, Ccr2, Stat2, Lgals3bp, Lif, Ube2c, Areg, Tgfbi, Pla1a, Tarm1, E2f8, Cip2a,
Itgam, Osmr, Bhlhe40, Gas7, Pi15, Syt12, Cfb, Xaf1, Lama1, Chsy3, Gadd45g, Adgrg5, Ifi27l2a, Ccl8, Oas3, Gdf15, Ccl12, Bcl2a1a, Bcl2a1d, Fkbp5, Gm4841, Plau, Hal, Mmp3, Slc19a2,
P2ry6, Trim30a, Slc37a2, Tm4sf19, BC023105, Cxcl9, Fcgr4, Slfn8, Havcr2, Serpina3n, Ccl17, Cenpe, Clca2, Rnase2a, Mx2, Cers3, Ccl3, Ptges, Selp, Nxpe5, Clca1, Fscn1, Ms4a7, Fcgr2b, Adamts4,
H2-Ea, Oasl2, Phlda3, Lat2, Slc7a8, Mt2, Brinp1, Gbp5, Il6, Ifit1, Cd86, Ereg, Lgals3, Rap2b, Ccl7, Ms4a6c, Dcstamp, Litaf, Dhx58, Psrc1, Ddias, Lrrc25, Ca13, Csf2rb, Ms4a4a, Lilrb4b,
Fstl1, Ccdc80, Lilrb4a, Folr2, Usp18, Col1a1, Lgals1, Saa3, Ccn4, C1qb, Ptafr, Fblim1, Slc29a3, Aif1, Cfp, Lgmn, Mki67, Clcn5, Spp1, Ccr1, Slfn4, Plekho2, Chrna7, Emilin1, Tnfsf9,
Disp2, Gpr176, Eln, Sfrp1, Pappa, Sfn, Cd200r1l, Timp1, Mboat1, Snai1, D17H6S56E-5, Bcl3, Tfpi2, Cxcl14, Serpinb9b, Prr11, Ankrd1, Igh-VJ558, S100a4, B4galt5, Msr1, Hmox1, Lhfpl2, Mela, Apoc2,
Cldn4, Trim30d, Saa4, Gas2l3, Ch25h, Ccnb2, Mmp19, Slc11a1, Ltbp2, Socs3, Apobec1, Irgm1, Ly6g6c, Ifi44, Itgae, Tnfrsf23, Ckap2, Or5v1b, Gpr35, Mmp8, Tubb6, Krt18, Rsad2, Cd68, Mthfd2,
Col3a1, Ddx60, Ifi44l, Apoe, Coro2a, Fcgr1, Cyp7b1, Vcan, Nkx2-9, Gda, Anxa8, Mgp, Cxcl10, Arg1, Anln, Oasl1, Igf1, Prg4, Tgm1, Ccr9, Siglec1, Ccr5, Serpina3m, Mt1, Csf2rb2,
Ifi205, Tlr13, Ackr3, F13a1, Apol9b, Coxfa4l3, Ctsd, Egr1, Tlr9, Eda2r, Ly86, Lox, Rnf213, Il1rn, Cemip, Vav1, Thbs1, C3ar1, Cd109, Il2ra, Mmp14, Aoah, Cotl1, Egr2, Tnc,
Dbn1, Plac8, Slfn1, Birc5, Nlgn2, Ncapg2, Ptger4, Hpgds, Npl, C1qa, Mest, Apod, Gna15, Chl1, Pgf, Medag, Enc1, Ppa1, Tbc1d2, Clec5a, Sbno2, Bst2, Fam110d, Fst, Ppp1r13l,
Crct1, Gm5424, Vsig4, Hcn1, Serpina3h, AU018091, Col5a2, Clec4n, Tspan4, Isg15, Slamf9, Phlda1, Iigp1b, Ctss, Fcrl2, Ccl9, Il1r2, Sh3bp2, Zranb3, Mx1, Gm3579, Tpx2, Sh3pxd2b, Ifit3, Gatm,
Trem2, Fcgr3, Kdelr3, Cyth4, Inhba, Ccl22, Gtse1, Col1a2, Cxcl13, P4ha3, Slc4a11, Sting1, Tnfrsf10b, Mastl, Rab3il1, AI607873, Cep55, Cx3cr1, Wfdc17, C1qc, Rgs16, Pld4, Serpine2, Asf1b, Hexb,
Mafb, Adgre1, Zfp385a, Irf7, Orm1, Gpnmb, Gla, Retnla, Col8a1, Zfp142, Gjb4, Serpina3f, Fn1, Slc39a14, Bdkrb1, Nnmt, Rtp4, Ifi211, Oas2, Cdkn1a, Cd80, Milr1, Scarb1, Gfpt2, Atp8b1,
Aaas, Ccnb1, Slc7a5, Itga5, Eif2ak2, Emilin2

Gene list: Fosl1 KO mouse GSE43695 sample 2302
Study: GSE43695
